Organism: Rattus norvegicus
Source: Enrichr library DrugMatrix
Set type: genes differentially expressed in rat or human cells and tissues after a compound
Resource: https://ntp.niehs.nih.gov/drugmatrix/

Up-regulated or higher (283):
Acaa2, Acadvl, Adipor2, Adora3, Adprhl1, Afg3l2, Auh, Ahdc1, Akr1a1, Aldh16a1, Aldh3a2, Aldh6a1, Alpk3, Anapc11, Ankmy2, Anp32e, Aoc3, Aqp7, Araf, ARD1, Arhgap8, Arid2, Arl1, Arl2bp, Arl8b,
Arrdc2, Atp5f1c, Atp5mc1, Atp5mc2, Atp5mc3, Atp6v0b, Atp6v1f, Baat, Bag3, Baiap2, Banf1, Bfar, Btbd10, C18h18orf32, C1h11orf58, C20h6orf136, Camk2g, Capn15, Cavin3, Ccl5, Cd74, Cdc42, Cdc42ep4, Cdk19, Ciapin1,
Cidea, Cipc, Clic2, Clns1a, Clp1, Coa5, Col6a3, Cops9, Coq10a, Coq7, Cox10, Cox5a, Cox6a2, Cpd, Cpne3, Cpt1a, Csde1, Csrp3, Ctdsp1, Ctla2a, Cyp4b1, Dab2ip, Dapk1, Ddx6, Decr1,
Depp1, Dgat2, Dnajc8, Dsp, Egln1, Ehd4, Emc3, Emc6, Enc1, Etfb, Fam107a, Fbxw5, Fgl2, Fh, Fkbp5, Fmc1, Fmo1, Foxa3, Fundc1, Fxyd2, Gadd45a, Galnt2, Gatad2b, Gda, Glod5,
Glul, Golga4, Gpcpd1, Gpihbp1, Gpx3, Grpel1, Habp4, Hal, Hbs1l, Hddc3, Herpud1, Hipk1, HIST1H4B, Hmga2, Hmgn1, Hrc, Hrg, Hspb6, Idh3g, Igfbp3, Inhbe, Isg20l1, Itgb1bp2, Itm2c, Ivns1abp,
Kat2b, Kcnk3, Kcnt1, Khdc4, Klf9, Kmt2b, Lamp1, Lamtor2, Lias, Lmcd1, Lmod2, LOC690109, Lrg1, Ltbp4, Lyve1, Macrod1, Maf1, Marchf6, Mbd3, Mcee, Mdh1, Mdh2, Med1, Mef2a, Mfap5,
Mfn2, Mgp, Mrpl15, Mrpl43, Mrps28, Mrps35, Mrps5, Msrb1, Mxd4, Ndel1, Ndufa10l1, Ndufa3, Ndufa5, Ndufaf8, Ndufb11, Ndufs7, Nfe2l1, Nfib, Nfkb1, Nlgn2, Nol3, Nop53, Nptxr, Obscn, Pacc1,
Park7, Pcmtd2, Pdk4, Pdlim3, Pdp1, Pdpk1, Pecr, Penk, Per1, Pfdn2, Pkig, Plekha1, Plpp3, Pnpla2, Pole4, Popdc2, Ppfibp1, Ppp1ca, Ppp4r3a, Prkar2a, Psma6, Psmd11, Psmd2, Psmd3, Psmd6,
Psme1, Ptgr2, Ptp4a3, Ptpn11, Puf60, Pxmp4, Qki, Rai14, Ramp2, Rapgef5, Resf1, RGD1561181, Rita1, Rnf10, Rnf114, Rnf5, Rpl12, Rpp14, Rraga, Rtl8a, S100a4, Sars1, Scn4a, Sdhb, Serf2,
Serpini2, Sert1, Sesn1, Sf3b2, Sgcb, Slc25a30, Slc4a1ap, Slc7a6, Sln, Smad5, Sorbs1, Spry1, Spsb1, Sptbn1, Stat3, Suclg1, Sult1a1, Dst, Sumo3, Tacr1, Tcf4, Tcp11l2, Tfam, Tgoln2, Timm8a1,
Timp4, Tle5, Tln2, Tmem126a, Tmem147, Tmem252, Tmem38a, Tmem50a, Tmem82, Tnrc6a, Tns1, Tob2, Tomm22, Trim63, Tsc22d3, Tsc22d4, Ttc1, Ttn, Txnip, Ube2g2, Ube2j2, Ube2l3, Ubl3, Ucp2, Uqcc2,
Usp2, Vegfa, Vps51, Wbp1l, Wbp2, Wdr83os, Ybx3, Zdhhc4

Down-regulated or lower (317):
Dyrk2, Fhl2, Pdk2, Rasa1, Ddx1, Akr1b1, Snw1, Immt, Mrfap1, Rps17, Hk1, Nrep, Hspb8, Cryab, Sparc, Mif, Tuba1b, Sh3bgr, Plk2, Nfe2l2, Myh11, Sec31a, Nnt, Hibadh, Rpl10,
Dnajc15, Ibsp, Hsf1, Nudt4, Ntmt1, Rnpep, Rbbp7, Rsl1d1, Uqcrc2, Kdelr1, Arf4, Col6a1, Btf3, Hnrnpk, Irf7, Gja1, Plcg1, Atp1b1, Acads, Ehd1, Cpt1b, Ldha, Smpd1, Tpm1, Mrps30,
Pkdcc, Rpl29, Trappc2, Rrad, Rgs2, Txn1, Slc35f5, Fblim1, Mfn1, Rexo4, Egln3, Ran, Dusp5, Brox, Stmn1, Cox7b, Tubb5, Acta2, Jup, Rps6, Hprt1, Mylk3, Tpm4, Bag6, Tep1,
Irf2bpl, Dstn, Mrpl41, Nit2, Slc38a2, Tagln2, Ier2, Adam15, Plin3, Eif2s1, Sdcbp, Acat1, Eif3h, Gstp1, Ywhah, Ybx1, Prph, Actn2, Acsl3, Rcan2, Rb1, Ezr, Vdac3, Retsat, Coq3,
Cd48, Gstm5, Plec, Phldb1, Cand1, Klf4, Trim72, Apoo, Tmpo, Hspa8, Cdc5l, Rps19, Fabp4, Wdr13, Alas1, Unc5a, Slc12a7, Ctbp1, Eif4e, LOC100910973, Atp5f1a, Lsm5, Dhrs1, Htra1, Fhl1,
Hspa5, Hmgn3, Cox8b, Mtmr6, Slc2a4, Niban2, Ccl2, Col4a1, Ppp1cb, Slc16a1, Ckm, Ccn2, Bzw2, Vegfb, Col2a1, Shb, Atp5mf, Casq2, Rpl39, Bmal1, Anxa5, Slc25a4, Ldhal1, Rpl32, Dram2,
Nme2, Chrna1, Tnnt2, Micos10, Tnni3, Map4k3, Rpl10a, Msh2, Hacd1, Tatdn2, Mmp15, Igfbp5, Cox7a2l, Ets1, Pdrg1, Fam120a, Ola1, Prkch, Slain2, Rbm39, Srsf5, Lum, Rpl6, Spcs3, Ndrg4,
Brd4, Mpc1, Myh9, RT1-DMb, Pitpnb, Cs, Gnb1, Otud4, Gdi2, Cavin2, Bckdhb, Mrpl17, Sox4, Rps20, Pdia3, Snapin, Ubqln1, Phlda1, Pgap6, Pnrc1, Ppp1r3c, Hopx, Hspa4, Tpt1, Ndufv2,
Akt1, Ldhb, Hadh, H1f0, Polr2f, Arhgap18, Pgk1, Dock9, Hspe1, Pls3, Clk4, Fam98a, Btg2, Txndc12, Akr1c14, Fth1, Acadl, Dynll1, Akap17a, Acta1, Marcksl1, Hdip1, Calm2, Rangrf, Cnn3,
Rrp7a, Pln, Fahd2a, Swi5, Dlat, Serpinh1, Alas2, Ndufb10, Fos, Shisa5, Sparcl1, Cx3cl1, Rps15, Gnpat, Klhl41, Lrrfip2, Ankrd10, Nap1l4, Snrnp27, Cpt2, Tpm2, Myadm, Mrps16, Ackr3, Ccdc141,
Mlip, Hcfc1r1, Psmb3, Tfrc, Arhgap21, Tspan3, Bola1, Rpl23, Klhl7, Rab11a, Mybpc3, Rack1, Shank3, Itga7, Cfl1, Esd, Cycs, Dph3, Eif4a1, Zfp36l1, S100a16, Adamts1, Vdac2, Tgm2, Rps3a,
LOC685548, G0s2, Cxxc5, Hnrnpf, Ccng1, Yaf2, Pgam1, Mims1, Prps1, Babam2, Myl3, LOC120102456, Tubb4b, Nudt16l1, Rsad2, Agrn, Btbd1, Dcn, Osbpl9, Chordc1, Atp5pb, Gripap1, Psma5, Hltf, Tjp1,
Wsb2, Ndfip1, Pdlim4, Sdhd, C13h1orf115, Pmpca, Tcp1, Rpsa, Npm1, Hnrnpm, Spink8, Nid2, Sod2, Selenof, Slc4a3, Cavin1, Samm50

Gene set: Dichlorvos-17 mg/kg in Water-Rat-Heart-5d
